Sildenafil-420 mg/kg in Water-Rat-Liver-0.25d
Rattus norvegicus, Enrichr library DrugMatrix

Set type: genes differentially expressed in rat or human cells and tissues after a compound
Resource: https://ntp.niehs.nih.gov/drugmatrix/

Up-regulated or higher (379):
Abcb11 Abcc2 Abhd14b Acaa2 Acox1 Adora3 Ahcy Ak3 Akr1a1 Akr1c14 Akr1d1 Akr7a3 Aldh3a2 Aox1 Ap2m1 Apcs Apoa1 Apoa5 Araf Arf4 Arg1 Atp1b3 Atp5f1d Atp5mc1 Atp5pb
Atp6ap2 Atp6v0b Atp6v1h Baat Babam2 Banf1 Bcap31 Bola3 Bri3 Bsg Btbd1 Bzw1 C1qa C1qb C1qbp C1qc C4bpa C4bpb C9 Ca3 Capn15 Cavin3 Cbs Cd3d Cd63
Cdv3l1 Ces1c Cfi Chst10 Churc1 Cisd1 Clcn1 Cldn3 Clec4f Clu Cnot10 Cnppd1 Cnpy3 Coa5 Col4a1 Copa Copb2 Cox19 Cox5a Cp Cpn1 Cpt1a Cpt2 Creg1 Crot
Csad Cstb Ctdsp1 Ctsc Ctsd Ctss Cyb5a Cycs Cyp17a1 Cyp1a2 Cyp2c22 Cyp2c6 Cyp2e1 Cyp3a18 Cyp3a23-3a1 Dapk1 Ddx1 Ddx24 Decr1 Degs1 Dennd5a Dmgdh Dpys Dynll2 Eci3
Eef1b2 Eif2s1 Eif2s2 Eif3g Eif4e2 Eif4ebp1 Emc3 Enpp2 Ephx1 Ephx2 Esd Etf1 F5 Faap24 Fabp7 Fbxo9 Fcf1 Fcna Fgb Fkbp1a Fmo5 G0s2 Gabarap Gadd45a Gamt
Gar1 Gars1 Gclc Gclm Gda Gdi2 Ghdc Glod5 Glul Glyatl2 Gne Grn Gsr Gstm1 Gstt3 Guk1 Gys2 Hacl1 Hadhb Herpud1 Higd2a Hmga2 Hmgcr Hmgn1 Hmox1
Hnrnpf Hnrnpk Hp Hpn Hrg Hsbp1 Hsd17b2 Hsd3b7 Hspa5 Hspa8 Hspb8 Iah1 Iars1 Ibsp Icam1 Idi1 Igfbp2 Inhbe Insig2 Itih3 Itih4 Jagn1 Jtb Katnbl1 Kcna2
Klkb1 Kmt2b Kti12 Lamp1 Lamp2 Lars1 Lcat Ldha Ldhal1 Ldhd Lgals8 Lman1 Mag Marchf6 Masp2 Mbd3 Med1 Mgat2 Mgat3 Micos10 Mif Minpp1 Mmp2 Mogs Mpst
Mrfap1 Mrps18b Mrps24 Mrps5 Msmo1 Msrb1 Mtarc1 Ndufs7 Ninj1 Nit1 Nlgn2 Nme3 Nob1 Npc2 Nploc4 Npm1 Nptxr Nqo1 Nr1h4 Nr1i2 Nupr1 Orm1 Osgin1 P4hb Pabir1
Pacsin3 Papss1 Pbld1 Pccb Pcsk6 Pecr Perp Pgam1 Pgk1 Pgrmc1 Phb2 Phpt1 Pigr Pklr Plac8 Plau Plg Plpp2 Pmm2 Pnpla2 Pold4 Pole4 Polg Popdc2 Ppp1cc
Ppp2r1b Prkag1 Prph Psat1 Psma1 Psma2 Psma4 Psma6 Psmb7 Psmc1 Psmc4 Psmc5 Psmd2 Psmd3 Psmd4 Psmd6 Ptpa Puf60 Pxmp4 Rab29 Rab5if Rab6a Rack1 Rad23b Raly
Rbbp7 Rcl1 Rdh16 Retsat RGD1561181 RGD1563521 Rmnd5a Rpl10 Rpl10a Rpl18 Rpl6 Rps15 Rps19 Rps20 Rps6 Rraga Rrp7a RT1-Da Sar1b Sars1 Sc5d Scarb1 Scn4a Sdcbp Sdhd
Sec11a Sec22b Selenop Selenow Sephs2 Serp1 Serpina3c Serpina3m Serpina3n Serpind1 Sert1 Shmt2 Slc22a1 Slc25a20 Slc25a3 Slc27a2 Slc2a2 Slc37a4 Slc38a2 Slc38a3 Slc3a2 Slc6a13 Smad5 Smim14 Snrpel1
Snw1 Snx3 Snx5 Sod1 Spp2 Srm Srsf11 Srsf5 Ssna1 Stat3 Stmp1 Sult1e1 Sult2a1 Tacr1 Taldo1 Tardbp Tars1 Tcp1 Timm13 Tm4sf4 Tmed2 Tmed9 Tmem147 Tmem14c Tmem205
Tmem97 Tollip Tpt1 Tram1 Trim28 Trir Tsku Ttc1 Tubb4b Txn1 Txnip Tyrobp Ube2b Ube2f Ubqln1 Ubr4 UGT1A6 Urah Usp5 Vdac2 Vdac3 Vkorc1 Vmp1 Vps29 Vps51
Vtn Wbp2 Wdr12 Wdr83os

Down-regulated or lower (221):
Abca8a, Acadl, Acads, Acly, Acox2, Acp2, Acsl4, Adh1c, Adh4, Adhfe1, Adra2b, Aif1, Alad, Alb, Aldh6a1, Amacr, Amfr, Ang, Ankrd13c, Apoa2, Apoc1, Apoe, As3mt, Atp5f1a, Atp5f1c,
Atp5mf, Atp5po, Avpr1a, Bkgd, C2, Carhsp1, Ccdc126, Cd302, Cd74, Cdc50a, Cdh1, Cdo1, Chdh, Cisd3, Clpx, Cmbl, Comt, Cox7b, Cpb2, Cpq, Cyp2a2, Cyp2c11, Cyp2f4, Cyp4f6, Cyp51,
Ddc, Depp1, Dnajc15, Dnase1l3, Dpagt1, Dpyd, Egfr, Ehhadh, Ei24, Eif3h, Enpep, Enpp3, Erlin1, Etfb, F10, Fabp1, Fads2, Fam162a, Fcgrt, Fetub, Fndc3a, Ftcd, Fth1, G6pc1, Gbe1,
Gc, Gchfr, Gjb1, Gnmt, Gnpnat1, Grhpr, Gsta2, Gsta3, Hadh, Hao2, Hmgb1, Hnrnpm, Hsd17b6, HSD3B, Isca2, Itm2c, Ivd, Kank1, Kat2b, Kdelr2, Lamtor2, Lhpp, Lias, Lipc, LOC685548,
Lrp1, Ltap1, Luc7l2, Lypla1, Maob, Map2k5, Mat1a, Mcee, Mdh2, Mgat4b, Mgmt, Mgst1, Mpc1, Mpnd, Mrpl16, Mrpl32, Mtarc2, Naxd, Ndufa3, Ndufa5, Ndufb7, Ndufb8, Ndufs2, Ndufv2, Nedd8,
Nfib, Nipsnap1, Nipsnap3a, Nme2, Nrep, Nsdhl, Os9, Otc, Pah, Papss2, Park7, Pck1, Pemt, Pmvk, Pnpt1, Pnrc1, Pc, Pon1, Ppa1, Ppp1r3c, Prdx4, Prkd3, Prodh1, Prodh2, Psmb3,
Psmb4, Psme1, Pts, Pxmp2, Pyroxd2, Rab38, Rarres2, Reln, Rfc1, RGD1565157, Rida, Rnase4, Rnls, Rpl32, Rpl35a, Rps10, Rps11, Rps17, Rps3a, Rps8, Sdc2, Sdf2l1, Sds, Selenof, Serpina10,
Serping1, Slc10a1, Slc19a2, Slc22a18, Slco2b1, Smpdl3a, Sparc, Srd5a1, St3gal6, Stac3, Stard10, Stt3b, Sub1, Sult1a1, SULT1C1, Tbca, Tcea3, Tgoln2, Tm9sf2, Tmbim6, Tmed7, Tmem150a, Tmem176a, Tmem256, Tmem50a,
Tnfsf12, Trap1, Trpm7, Tspan12, Tst, Ttc13, Ubl3, Ugdh, Ugp2, Upb1, Uqcc2, Uqcrh, Urod, Use1, Vegfa, Washc3, Wfdc2, Xpo7, Yipf1, Zfand6, Zfp36l1
